cyclophosphamide mus musculus gpl13209 gse27422 chdir
Mus musculus, Enrichr library Drug Perturbations from GEO 2014

Study: GSE27422
Set type: genes differentially expressed after treatment with a drug or compound
Resource: http://www.ncbi.nlm.nih.gov/geo/

Up-regulated or higher (103):
Fcmr, Prcp, Cdca8, Lat2, Bub1b, Klrd1, Itpr1, Ms4a4c, Ddit4, Clec4a2, Adss1, Lgals1, Arpc5, Ethe1, Ctsc, Cyp4f16, Minpp1, Cd177, Cdkn1a, Rps27, Ddx54, Gid8, Tecr, Abhd5, Rab32,
C1qtnf12, Rab5if, Ube2l6, Cuedc2, Rps14, Arsb, Mrfap1, Mgst1, Sdf2l1, Nuf2, Rpl6l, Zfand6, H3c1, Magohb, Ccl6, Uqcrb, Ect2, Cmtm7, Ms4a8a, Cdk1, H2-Aa, Spata6, Vamp1, Abhd17a, Mpeg1,
Sec61g, Rrm2, Adgre1, Prorsd1, Psap, Tnfsf13b, Tmem70, Ttc8, Vcan, Mcemp1, H2az1, Aldh16a1, Rbl1, Gypa, Pgam1, Smpdl3a, Naaa, Tnfsf13, Tspan31, Ostc, Pou2af1, Snx2, Rhd, Tmem216, Rab31,
Ms4a6c, Prtn3, Tmed3, Glrx, Ebi3, Vmp1, Rpl4, Lig1, Ndufb2, Gpx1, Hmbs, Irag2, Susd3, Alas2, Srsf9, Tk1, Hmgn2, Pycard, Anxa1, App, Id3, Rpl12, Ybx3, Mgst3, Rps6,
Pclaf, Cyp27a1, Wdr31

Down-regulated or lower (51):
F2rl2 Pla2g12a P2rx1 Hacd4 Pf4 Pcmt1 Trappc2 Dhcr24 Rbpms2 Tgfb1i1 Paip2 Btnl10 Med25 Cenpu Gsto1 Esd St7 Lrg1 Dut Ro60 Vpreb3 Ppbp Txnip Prl7a1 Gabarapl1
Itga2b Il1b Nrgn Mmd Prr13 Fyb1 Ctla4 Gatad1 Cyb5a Slamf1 H1f2 Ufsp1 Nudt3 Clu Slc24a3 Zyx Lrig1 Jph2 Armc12 Slfn4 Mrpl12 Rnaseh2a Ccl4 Plek Ipo11
Treml1
